# noscapine

Organism: Homo sapiens
Source: DSigDB
Evidence: expression signature from Connectivity Map microarrays

Down in PC3 cells (1):
- TAF15 (TATA-box binding protein associated factor 15)
